Silenced gene: DCAF12L2
Species: Homo sapiens
Database: CM4AI KOLF21J CRISPRi Gene Perturbation Atlas, Harmonizome

Up-regulated genes (224):
FAM9C, ANKRD61, SPATA32, DCT, HDAC7, ANXA1, KLK3, ACER1, PCDHGC3, TAF4, TLE6, C4orf50, NUDC, CFAP100, PTGER1, FAM81A, TSPAN32, CIMIP6, MAMDC4, SP8, RERGL, MEIS1, PDE1B, GABRB1, EPHA10,
FXYD3, SLC25A51, MYOM3, TNNT3, HES3, TOMM20L, STAR, CXCL13, APOC4, LYG2, KCNA5, THRSP, OR52H1, ISL1, WFIKKN2, NPIPA8, OR2B6, TMEM238L, RHOV, TEKT5, F11R, RFX6, OR10AG1, MYL5, SLC51B,
ARMCX5-GPRASP2, CPB1, PRND, EPOP, ANKK1, TMEM63C, TUBA4B, IL4I1, XKR3, PTH2, HTR4, POMC, TEX19, FMO2, NRGN, MRPL21, FBXO21, ABCA6, ZAR1, ASB14, GYPB, MC5R, HRH4, MYO1E, PCDHGA11,
SIX6, ARHGEF15, KLHL6, AGTR1, ZNF607, TMPRSS11A, PARK7, ARSI, STKLD1, FBXL8, PLEK2, GBA3, WFDC8, ZNF385D, PLCB4, NANOS3, ICAM5, ACE2, CREBBP, EPX, SV2C, UBE2L5, NPM1, UPB1, C9orf57,
HRH2, SAXO5, NLRP6, MAJIN, LYPD5, GIPR, SLC46A3, SMPD3, SHOX2, DRD5, IL11, GPR21, TM9SF2, ERLN, CITED1, GAL, SCGB3A1, ZACN, NLRP3, PKDCC, SLC8A3, VKORC1L1, HCLS1, EGFL6, POTEF,
MAEL, FOXE3, OR6F1, CYP2F1, CACNA1D, TTLL9, SCFD2, TAFA3, CCL15, HAND2, ANO3, OR2AT4, NACAD, GADD45G, ARHGAP20, ERAS, AMBP, DTX3L, RAB7B, NPB, TCF21, APOB, FGF4, RSBN1L, LVRN,
MEP1A, PCSK2, SCD, UBA7, ME1, BLNK, S100G, TUBB8, ERFL, SLC17A8, ASB15, CYP27A1, CLCA4, JSRP1, CDNF, NDP, KCNIP2, ALDH1A2, PON3, CBX3, TICAM1, LGALS4, CABP4, ZNF396, C1orf162,
FNDC8, FRMPD1, JAM3, SFXN3, BCO1, NR4A3, CST1, IFIT1, SMIM9, ZAN, SOST, MYO18B, KRTAP5-9, PCDHGB5, CDH12, GCNT3, BHLHA9, PSMA1, TBC1D3L, ERP44, LPAR5, SLC10A6, SPATC1, BTLA, GABRA4,
OTP, HSPD1, AMER2, HAS1, ZMYND12, GJA4, GCNT2, NPIPA7, C2CD2L, GOLGA8R, APOBEC1, NME5, OR4N2, SACK1A, C6orf58, GFY, HLF, LIX1, ADAM29, GOLGA6A, C11orf87, PEBP1, CCL27, MYO16
